Set: alprostadil-7358
Species: Homo sapiens
Database: Harmonizome dataset CMAP Signatures of Differentially Expressed Genes for Small Molecules
Set type: small molecule perturbation
Association: gene-small molecule associations by differential expression of gene following small molecule perturbation
Measurement: gene expression by microarray

Increased expression (98):
AKAP17A, AKAP8L, AKR1C1, ALPG, ARTN, ATXN2L, BCAS1, BICDL1, BIN1, BMP5, CACNA1H, CBARP, CCP110, CFLAR, CHST8, CLIP4, CPSF4, CSHL1, CTNS, CYLD, DENND5B, DOC2A, DPYSL4, DYRK3, EFCAB11,
ELOVL5, EML3, EPOR, FAM169A, FRK, FZR1, GAS6, GK, GPR137, GRK3, HBB, HECW1, HLA-C, HNMT, HTR4, IRS2, ITPK1, JAK3, KIF25, LIMCH1, LMAN1, LMBR1L, LRRC14, LZTFL1, MAP1S,
MAP2K5, MAP3K8, MAPT, MITF, MMP11, MRNIP, MTA1, NCBP1, NLRX1, NPTX1, NSD3, NUP50, PARP3, PBRM1, PI4K2A, PLXNA3, POMT2, PORCN, PRUNE2, PTPN21, PXN, RBM26, RECQL5, RGS12, RHOBTB2,
RSU1, S100A9, SCRN3, SERPINB13, SH3BP2, SIGLEC6, SIX2, SMG7-AS1, SOX3, SPSB3, TCP11L1, TFPI2, TIMM50, TLE1, TMEM80, TPSG1, UBXN6, VDAC3, VPS13D, WHRN, ZC3H3, ZNF783, ZSCAN2

Decreased expression (98):
H3C2 RELB RAC3 RNF39 ZKSCAN3 ARHGEF1 SIX1 RANBP17 TMEM120B CCDC121 ZNF767P TRAIP CLCF1 ALOX15 CENPO FOXN2 TICAM1 KDM7A PDP1 TMEM115 MOSPD3 MUC3B CRYBB2P1 IFT54 RNF121
VASH1 ANXA2P3 SPATA2L OR7E47P LIN7A PLAT ZFAND3 C1orf159 GTF2A1 TAGLN STARD5 SLC20A2 AFF4 GPR27 HYI ARL15 SREK1IP1 CHML FLJ11710 IRF1 EFNA3 H2BC11 CCDC85C ADCY7 POM121
TMCC2 MCOLN3 APLP1 IDI2-AS1 MAP3K2 UGGT2 TCTN2 RAB11FIP5 ACTL8 ELOVL4 CORT GBF1 GDAP1 THBS3 ATAD5 C5 SDC3 GSTT1 TNRC6B SH2D4A TAOK1 SYNC DMTN EMID1 CPTP
DEAF1 TRAPPC14 CDON IFI6 ZNF205 ZDHHC11 DHX35 NEK11 WDR91 SP1 SOWAHC C10orf95 FRS2 PARP16 ZNF8 ARHGAP11A PLEKHB1 TLR5 BTF3P12 SETD1A SIM2 HIVEP3 RIGI
